Gene set: Carmustine-4 mg/kg in Corn Oil-Rat-Liver-0.25d
Species: Rattus norvegicus
Database: Enrichr library DrugMatrix
Set type: genes differentially expressed in rat or human cells and tissues after a compound
Resource: https://ntp.niehs.nih.gov/drugmatrix/

Up-regulated or higher (286):
Dcxr, Ung, Serpina3c, Tyrobp, Kdelr1, Atp6v0b, Yipf5, Lcat, Grpel1, Rab11a, Lamtor1, Pkdcc, Nedd4, Nedd8, Rdh11, Hspb8, Msmo1, Pc, Cox19, Cela1, Mtarc2, Emc3, Jagn1, C1qc, Slc38a3,
Selenow, Tmem14c, Spp2, Ivns1abp, Gck, Uso1, Urah, Mtch2, Asgr2, Itih4, Rdh5, Coa5, Hprt1, Hadh, Plpp3, Acadm, Psmd4, Cox14, Serp1, Cxcl12, Tob2, Lrpap1, Enpp2, Degs1, Dio1,
Fcna, Pnp, Hsd3b7, Mrfap1, Cp, C9, Uox, Ndufb8, Ndufb11, Ppp1cc, Camk1, Cyp2c22, Psma6, Lamp1, Fabp7, Fads1, Erlin1, Mrps33, Nr0b2, Psmd6, Atp5mc3, Tcp1, Phb2, Snrnp25, Psme1,
Acox2, Anapc5, Acadvl, Cebpa, Mvk, Slc25a33, Pmpca, Crym, Acadl, Tsc22d1, Fth1, Spcs3, Polg2, Bzw1, Farsb, Mrpl9, C5l1, Acsl4, Nsdhl, Tubb4b, Hmgcr, Gamt, Rpl10a, Fmo1, Nupr1,
Rcl1, Wfdc2, H1f0, Gda, Ubl4a, Atp6ap2, Vps25, Tfrc, Psme4, Pttg1ip, Selenof, Hspe1, Retsat, Fmo5, Puf60, Dpys, CES5, Mrpl28, Cyb5a, Tns1, Copz1, Apoa2, Hhex, Ndufb10, Hpn,
Selenop, Sc5d, Mterf4, Col18a1, Adh1c, Apoa5, Idi1, Babam2, Stap2, Mtarc1, Arg1, Serping1, Tst, Hp, Cops9, Ahcy, Gadd45gip1, Bola1, Sdf2l1, Nit1, Tnfsf12, Cstb, Osbpl9, Cldn3, Mvd,
Furin, RGD1565157, Sephs2, Slc22a1, Nr1i2, Proc, Fam98a, Txn1, Slc22a18, Rps6, C1h11orf58, Adtrp, Cdo1, Adi1, Npm1, Tmem256, Mrps24, Atp5pb, Gys2, Nit2, Inmt, Usp2, Hoga1, Eif2s2, Mgst1,
Stat3, Pitpnb, Btf3, Tmem218, Pnrc2, Rpl12, Ugdh, Rnd2, Prodh2, Sar1b, Tram1, Mbl1, Aph1a, Ube2v2, Naxe, Slc10a1, Cd302, Polr2g, Fcgrt, Tprg1l, Dram2, RGD1564906, Lrp11, St3gal6, Ssna1,
Sparc, Acad8, Acaa2, Lyve1, Ppdpf, Rpl23, Serpina10, Rdh7, Bri3, Rtl8a, F5, Ca3, Slc2a2, Rack1, Rps10, Cyp2e1, Hspa8, Tspan12, Pbld1, Aldh3a2, Npc2, Ppa1, Slc37a4, Zfp189, Dctpp1,
Prdx4, Rnf128, Sec11a, Hnrnpf, LOC685548, Slc25a10, Psmc2, Tsku, Swi5, Sub1, Creg1, Slc22a7, Ldhal1, Ndufs7, Copz2, Klkb1, Stmp1, Rnls, Mpnd, Tmem97, Tmed7, Rbp1, Ostf1, Med25, Xylb,
Fkbp1a, Tor1a, Cept1, Ddx6, Hacd2, Klf9, Mrps12, Acaa1b, Dus1l, Ipo7, Ndufa5, Hadhb, Cox7a2l, Lmbrd1, Rab29, Thada, Eif2s1, Mrpl15, Folr1, Cyp2a2, Zfp354a, Haao, Sod1, Tars1, Pdia3,
Stbd1, Mtrf1l, Slc27a2, Srsf5, Use1, Tmem9b, Gusb, Txndc15, Vps29, Pccb, Igfbp3

Down-regulated or lower (314):
Aadat, Abcb11, Abcc2, Abtb2, Acly, Acox1, Acsl1, Acta2, Adhfe1, Adora3, Afg3l2, Agl, Auh, Aifm1, Akap4, Akr1a1, Akr1c14, Akr1d1, Akr7a3, Alb, Aldh6a1, Amfr, Ang, Apoa1, Apoc1,
Araf, Arf4, Arhgef19, As3mt, Asgr1, Asic3, Atp5f1a, Atp5f1c, Atp5mc1, Atp5mf, Atp5po, Avpr1a, Azgp1, Bnip3l, C13h1orf115, C1qbp, C2, C3, C4bpa, C4bpb, C8b, Canx, Cavin3, Cbs, Ccl6,
Cd74, Cdc50a, Cdh1, Ceacam1, Ces1c, Chchd3, Chpt1, Chst10, Churc1, Cib2, Cisd1, Cisd3, Clp1, Clpx, Cltc, Cmtr1, Comt, Cox5a, Cox7b, Cr1l, Crot, Cth, Ctsc, Cxxc5, Cyp1a2,
Cyp2c11, Cyp2c6, Cyp2f4, Cyp3a18, Cyp3a23-3a1, Cyp51, Decr1, Depp1, Dhrs1, Dhtkd1, Dlc1, Dmgdh, Dstn, Dusp2, Ebpl, Eci3, Eef1b2, Ehhadh, Eif3h, Eif5, Enpp3, Ephx1, Etf1, Etfb, Ethe1,
Fabp1, Fah, Fahd2a, Fbp1, Fbxo9, Fbxw5, Fermt2, Fgb, Fh, Fzd5, G0s2, G6pc1, Gars1, Gbe1, Gc, Gckr, Ghdc, Gk, Glod5, Gls2, Gnmt, Grhpr, Grn, Gsr, Gsta2,
Gstt3, Hal, Hao2, Hdip1, Hibadh, Hmga2, Hmgcs1, Hmgn1, Hnrnpk, Hrg, Hsd17b12, Hsd17b2, HSD3B, Id2, Inhbe, Inpp5b, Insig2, Irak1, Isca2, Itih3, Jtb, Kank1, Kcna2, Kmo, Krcc1,
Kynu, Lamp2, Ldha, Ldhd, Lhfpl3, Lipc, LOC120102456, Lrp1, Luc7l2, Lypla2, Lyplal1, Maob, Map2k5, Masp2, Mgat3, Mif, Mmp2, Mrpl41, Mrps14, Mrps35, Mrps5, Msrb1, Myd88, Nap1l4, Napa,
Ndel1, Ndfip1, Ndufa3, Ndufb7, Ndufs2, Ndufv2, Nfe2l2, Nfib, Ninj1, Nipsnap3a, Nlgn2, Nme2, Nptxr, Nrep, Nudt4, Oaf, Orm1, Os9, Osgin1, Otc, P4hb, Pacc1, Pah, Park7, Pcbp1,
Pck1, Pecr, Perp, Pex13, Pfkfb1, Pgap6, Pgrmc2, Pigr, Plau, Pnpla2, Pnrc1, Pon1, Pon2, Popdc2, Ppp4r3a, Prdx1, Prelid1, Prkd3, Prodh1, Prph, Psma2, Ptpn11, Pts, Pxmp2, Rab5if,
Rai14, Ran, Rarres2, Rbis, Rbm25l1, Rbm8a, Rdh16, Rida, Rnase4, Rnf130, Rpl18, Rpl29, Rpl32, Rpl39, Rpl6, Rps11, Rps15, Rps17, Rps19, Rps20, Rps3a, Rps8, Rpsa, Rrp7a, Scp2,
Sdc2, Sdf4, Sdhb, Secisbp2l, Selenoi, Sert1, Shfl, Slc25a25, Slc25a30, Slc39a4, Slc6a13, Slc7a9, Slpi, Smad5, Smap2, Smim14, Snrpel1, Snw1, Srd5a1, Ssr3, Sult1a1, Sult1b1, SULT1C1, Sult1e1, Sult2a1,
Tacr1, Tagln2, Tceal8, Tfam, Tgm2, Tgoln2, Timm10, Tln2, Tm4sf4, Tmbim6, Tmed9, Tmem150a, Tmem176a, Tmem205, Tmem50a, Tollip, Tpsb2, Tpt1, Trak1, Trap1, Tsen34, Tspan31, Ttc13, Txnip, Ubl3,
Ugp2, Uqcrc2, Uqcrh, Vdac3, Vegfa, Vmp1, Vps51, Vtn, Wbp1l, Wdr83os, Xirp1, Yars1, Ybx3, Zfp36l1
